myb 16205643 mcf7 gof human gpl96 gse2815
Homo sapiens, Enrichr library TF-LOF Expression from GEO

Study: GSE2815
Set type: genes differentially expressed after knockdown, knockout, mutation or overexpression of the named gene
Resource: http://www.ncbi.nlm.nih.gov/geo/

Up-regulated or higher (208):
ACADVL, ACTN4, AP3B1, APLP2, ATL2, ATP5F1B, BICD2, BRD3, BUB3, CACYBP, CADM4, CALCB, CALHM2, CBR3, CCDC85B, CD1E, CD22, CD58, CDC42EP1, CDH1, CDK10, CDK11A, CHCHD3, CHST1, CNPPD1,
COL18A1, COX5B, CPNE3, CRLF1, CXXC1, CYP1B1, DCPS, DELEC1, DLEC1, DNAJB9, DRG1, DSP, DUOX1, DXO, EFHD1, EFNB3, ELK1, EMP2, ENG, EPB41L4B, EPHB4, EPHX1, EVA1B, EZR, FBXW4P1,
FHL2, FLAD1, FRMD4B, GABARAP, GADD45B, GALK2, GBE1, GDPD3, GFOD1, GLRX, GLUL, GPR31, GRN, GSPT1, H1-10, HADHB, HNRNPAB, HNRNPH1, HPCAL1, HSP90B1, HSPA1L, HSPH1, ICA1, IER5, IL10RA,
IPO4, IRS2, ISG20, JAK2, KCNJ12, KDELR2, KHK, KIAA0508, KIAA1660, KLHL24, KRT18P38, LAMP2, LAS1L, LDLR, LEFTY2, LITAF, LMOD1, LOC100510047, LOC157562, LOC4951, LRP1, MAFB, MAGEA12, MAP1LC3B, MAP1S,
MAPK3, MAPKAPK2, MAST2, MED12, MGAT2, MICAL2, MLPH, MPC2, MT1H, MTMR7, MYT1L, NANS, NBL1, NCOA1, NOSIP, NPAS1, NPAS3, NQO1, NUBP2, NXT1, OAT, P2RY2, PAIP1, PCTP, PDE8A,
PEBP1, PEX1, PHOX2B, PIK3C3, PITX1, PLCB4, PODXL2, POLR2K, POMZP3, PPIF, PPP2R3C, PPP3CC, PRDM15, PROZ, PSMB6, PSMD8, PTEN, PTHLH, PTTG1IP, R3HDM1, RAB7A, RASSF4, RASSF8, RBBP6, RBM4,
RHOB, RNF5, RTN4, S100A13, SAT1, SDC2, SEC63, SECTM1, SEPHS1, SERPINA3, SLC25A28, SLC35F5, SLC9A1, SMIM7, SNW1, SOX9, SPINT1, SPINT2, SRP72, ST6GALNAC2, STK10, STK17B, STK24, STK25, SULT2A1,
TAX1BP1, TCP10L3, TDP2, THRC, TMEM127, TPK1, TPSG1, TRAPPC12, TRD, TRIM14, TRIM15, TSC22D3, TSHZ1, TSSC4, TTC17, TUBB, UBA2, UBE2I, UCP2, UGP2, USF2, VAMP5, VCL, VKORC1, VPS41,
VWA8, WASHC3, WIPI2, YES1, YWHAQ, ZER1, ZNF471, ZNF544

Down-regulated or lower (278):
RPS6KA2 ACTR3 TRIM27 SMAD5 TCAG7.1314 RAD17 PYCR1 STOML1 FPGS TAPBP PSME3 ENSA SS18 CAMKMT IL1B ZFC3H1 FLRT2 MTCL2 GATM SPON1 CENPA PI4KB AP3S1 LOC100508797 RETREG1
CYP2A7 ZBTB43 SLC6A15 OARD1 LRP8 FANCE ANK1 CASP2 C4orf46 MTMR14 POF1B AQP4 UNC13C TTTY2 ACVR2B MAP1A ADAR HIPK1 CNNM3 TUBA4B SNTB1 RAPSN UBE2M CUL4B MRPL20
PRLR HAUS7 TBX6 SRSF6 GRP PDPN PKIA DUSP3 SLC2A11 AKAP13 GTPBP8 GREM1 TOMM40 SRRM2 ANTXR1 GLP1R HBQ1 MAGEB2 RAB11FIP3 IL6ST ISOC1 SPOCK1 CTBP2 PSMB4 TBL1XR1
IDS SMAD3 CCR4 SGCA GPATCH2 PHF8 ZFP365 ADGRL4 TAGLN CERK MISP TRMT44 EPHB2 HOXC11 PSMD13 B9D2 CSNK1G1 EPRS1 HOXB1 MCM4 E2F5 ASTN2 COL10A1 ZNF208 LOC100506469
ATP2B4 NRIP1 COX16 ATP2B1 PDE4A CDR2 SNHG14 DNAJB14 FGF2 OXT MANF LOC339524 CHD4 MATN3 HACE1 IFT70A TRIP10 MRPS31 MMP9 SLC7A1 FAM135A ABCF2 FBXO2 RPL39 PDX1
APBA2 NOCT CDK4 CNN3 RHOQ TRIM10 HLA-DQB1 FRAT2 LY6E CACNA1G ANKRD53 RO60 LONP2 ACSBG2 RNF144A CREBL2 OR1D2 USP12 HNRNPH3 MAP3K7 PAFAH1B1 RAB3D RAB15 CCPG1 TNS1
DEF8 UCHL3 VGLL1 SYT1 HYAL4 RIOK3 CD300A PADI1 HTR7P1 CYP4A22 AMBP LOC441204 SERPINC1 RUNX1 HBP1 ATP6V1A PGCKA1 GOLGA8B SLC17A2 SMU1 TSBP1 ERAP1 LOC100288594 NUDT13 AICDA
NFAT5 SPAG9 APOH ENO1 CRISP3 INO80D PPFIBP1 CYP51A1P2 PCDH7 HYAL1 DBH BCLAF1 GABRG2 HSPA9 H3-3B ZNF287 SLC41A3 MYL9 EN2 AKAP7 TMEM243 IL37 SH2B1 PSPC1 C10orf95
GPX3 KCNQ2 KYNU EIF1 PSD4 CD6 LY6D SPRY4 CSF1R ZNF638 TRPM3 ASCC2 SOBP RARB TMEM260 DIS3 CCNG2 UBB PITPNM3 GPM6B AKR1C2 MIA3 ZNF468 GRIN1 PIK3R1
ALDOB TRPS1 HOXB7 HAMP FNDC3B TARDBPP1 WIF1 APH1A SEMA6A P2RY4 MCTS1 FBXO21 LYRM2 KRT10 CP MAP1LC3C CELF1 NBPF10 SHOX2 KLHL11 PTGER3 MCFD2 PIN4 PHACTR2 TRPC7
ATP5PO SERINC3 STAP2 SHPK RPL22P22 NMNAT2 SUPT6H AMPH COQ8B INPP5D EIF3M CALM1 NTN3 APC RPS2 CDC14B GNL3L TNFRSF25 CTC1 DZIP1 UQCRB LCK KRT37 COA4 PRPH2
ZNF10 NAV1 PCDHGB5
